Organism: Homo sapiens
Source: Enrichr library RNAseq Automatic GEO Signatures Human
Set type: genes differentially expressed between conditions of a GEO RNA-seq study

Up-regulated or higher (250):
FAM229B, ELOF1, PKIG, RHOF, DNAAF3, ATG101, TM4SF1, BLVRB, ZNF204P, DUSP5, APOE, TUBA4A, HES7, IGSF8, UBL5, ARMCX2, SDF2L1, PSG4, PMM1, PPP1R35, BTG3, ZMAT5, CSTPP1, TRBC1, AMH,
NPHP1, RABAC1, NRGN, NFKBIE, FANK1, ROPN1L, PCSK1N, CDC34, GON7, ENTPD3, GMPR, PINX1, PSG9, IFI27, C1orf116, EAF2, CGN, CXCL1, LIAT1, C2CD2L, ANKRD1, CCDC190, CXCR4, ATOSB, AL513523.2,
HHLA1, HLA-DPB1, IFT22, CYSTM1, DCTN3, BRICD5, AREG, MRPL16, CXCL8, RRAS, TMEM205, CDC37, TRBC2, MLF1, EDN1, TMEM60, MPP7, PSG1, TRADD, KRT81, IFT27, F11R, ALKBH6, HLA-DRB1, SORCS3,
TMEM139, PRADC1, CARD16, INO80B, OSCP1, RPA3, SAP30, TNFSF15, PDRG1, S100A5, CHCHD10, C7orf57, SCPEP1, PIGH, RRS1, ZNF296, CALB2, TLE2, SUN3, TRBV6-5, ANG, SF3B5, HSD11B1, ACOT13, IFI6,
PLAU, BPGM, ATG4A, OR7E38P, RTBDN, SERPINB2, MARCHF9, MPV17L2, PSG8, COX6C, TPMT, AC110615.1, HMGN5, GPX3, BABAM2, TMEM86A, SPATC1L, GYPC, EPOR, CST6, PLAC1, ASIC3, POLD4, LTF, TRBV30,
KISS1, RP11-281O15.7, RNASE4, IL18, SMIM30, NKX6-1, SPSB3, CTC-435M10.3, PSG7, CYSRT1, TSPAN8, VXN, DAW1, CTD-2192J16.22, RP11-195F19.5, ATOX1, MYCBP, APBB1IP, GSTA4, NANOS1, ZACN, NBDY, CLDN7, PPFIA3, C20orf96,
IL1A, DUSP23, HBEGF, RP11-134F2.8, FLI1, TFEB, IMPA2, EIF1B, CRIP2, CSF2, WIPI1, PSENEN, HOXD1, RP5-864K19.6, LMCD1, RP11-326A19.5, TAGLN3, PROCR, NXT1, SWI5, ASB6, IFT43, TRNP1, SFR1, CCDC124,
CFAP298, CT83, SERPINB7, SPEF1, MORN2, MMD, AGTRAP, SLX1B, GCA, APLP1, NAGS, ECE2, APCS, FAM27B, TCN1, CETN2, KIFC2, ATP5F1D, DRC10, SPANXB1, UPP1, CYP1A1, ETHE1, DPCD, HLA-DQB1,
TUBA5P, EIF3CL, CTXN1, CST4, TUSC2, CST1, SMOX, MCOLN1, RADIL, G0S2, DHRS7B, AL513523.1, RP11-298I3.5, RHPN1, CD9, CYP24A1, CRYBG2, RGPD6, PPP1R1C, KATNB1, IL24, AP000275.65, TMEM132A, FCHO1, TNFSF18,
AC006011.4, PYURF, C19orf53, SOST, HLA-DMA, SH2D3A, PAIP2B, SLC44A3-AS1, UBXN11, NPC2, CTD-2545M3.6, FBXO44, RNASEK, OSTF1, FBXL15, PSG6, MSH5-SAPCD1, KRTAP2-3, TMCC2, LYPLAL1, IFTAP, SLC39A3, NENF, RGS4, PSG5

Down-regulated or lower (250):
AC090094.1 IRF7 MEGF6 RP11-1035H13.3 FRMD3 SH3TC1 KIAA1671 SOX4 MTCL2 EYA4 COLGALT2 GTF2I RP11-274B21.1 FAT4 VIPR1 KIF26B MUC4 HLCS PPFIA4 STAT5A COL8A2 LLGL2 ANKRD12 RP4-800G7.3 SPNS2
FBN1 TNS3 HIPK2 TBC1D29P CBX5 RNF213 MEIS3 OPRL1 GBGT1 PLEKHG4 GRIN1 SYT2 MUC1 RP11-468E2.2 WNT9A PRRX1 MAP3K6 AC079753.4 SLC7A5 TFAP2A ITGA2 AC255361.1 SHISA2 NOTCH1 NRSN1
BICRAL RCBTB2 LGALS12 BAIAP3 SRCAP RNF144A PDGFRB RP11-458D21.5 AC234582.1 CTSO NRROS NINL ESPN VPS35L CXCL11 MDGA1 ZC3HAV1L BMS1P2 AL109923.1 CCDC144BP SDC3 PTPRS LONRF2 OLFML2A ZBED6
DDX60 MARVELD1 OLFML2B PCSK9 PARVA SCARA3 CASD1 SUSD1 ABC7-42404400C24.1 ATP2B2 ANK1 LRRC37A4P STOX1 EFCAB3 PARP4 CUL7 SORL1 NBEAL1 SAPCD2 DHFRP1 POGLUT3 ARHGAP27 LRP4 COL12A1 SNED1
ABCC3 BMS1P1 MEIS3P1 IGFBPL1 RP11-449H3.3 RIMBP3 KAT6B TNS1 CLMP SUSD5 OXTR SIGIRR CRTC1 F8 TCAF1P1 KBTBD11 F2RL3 PCDHGB3 SLC5A3 SHANK2 TP73 AQP1 OPLAH SEMA3B ATP9B
CDK15 TRIL CST7 ATRX CLDN2 CA12 CDKN1C DGCR5 ASIC1 P2RX6 ALDH3B1 RGPD5 PLPP3 FSCN1 PBRM1 GJA3 PRDM11 NPTXR SPDEF ATOH8 VSTM5 FZD7 MATN2 MBNL3 IL27RA
RP4-816N1.8 ASH1L SPEG RBP5 ARHGEF4 GP1BB KANK2 RAB27B DMTN AL021546.6 MGAT5B SACK1H COL7A1 HERC6 PLLP CSPG4 BRPF3 OR2C3 N4BP2 JCAD TFCP2L1 BUB1B-PAK6 ATF5 ZMIZ1 CPLANE1
ERMAP H6PD CH507-9B2.1 TTC28 ASPNAT CELSR1 NTNG2 HTRA3 PROM2 LRRC15 APOBEC3G GRIK4 GPER1 APCDD1L MYO18A CYP1B1 ADAMTSL2 CEP192 TBC1D3P5 CEMIP ADCY7 B4GALNT2 SPON2 LTBP2 SLC38A4
POFUT4 HCG9P5 SMG1P3 FNDC10 TSPOAP1 ARSD BAZ2B PPEF2 ADAMTSL4 RTL5 CTD-2331H12.8 EIF1AXP1 ATM OBSCN EPHB3 PKP3 TEP1 SLC37A2 PITPNM2 C1QTNF3-AMACR ACACA PPP1R3E PFN1P2 PLEKHS1 L1CAM
CFAP97 PDE9A GPR135 ALDH3A1 SLC47A1 CRISPLD2 NAV1 SHH NGFR LFNG KCNQ5 ANKRD65 SYNE2 DNAH2 PCDHGB2 CDC42BPG FAM169A EVC SLC26A1 ABCA2 ELFN2 SYNM ALDH1A3 PRLR ANGPT1

Set: Combination 17-Aag Belinostat Mda-Mb-231 GSE129944 2
Study: GSE129944
